Signature: VORINOSTAT
Species: Homo sapiens
Database: PTMsigDB
Category: sites that change under a drug in P100 assays

Proteins with sites that go up (3):
- DPF2 (double PHD fingers 2): S142 up
- RPS6KA3 (ribosomal protein S6 kinase A3): S369 up
- SRRM1 (serine and arginine repetitive matrix 1): S402 up

Proteins with sites that go down (5):
- AHNAK (AHNAK nucleoprotein): S3426 down
- NIBAN2 (niban apoptosis regulator 2): S692 down
- PRRC2A (proline rich coiled-coil 2A): S1219 down
- RPS6KA1 (ribosomal protein S6 kinase A1): S221 down
- UBE2O (ubiquitin conjugating enzyme E2 O): S515 down
